Organism: Homo sapiens
Source: Enrichr library LINCS L1000 Chem Pert
Set type: genes differentially expressed after treatment with a drug or compound
Resource: https://clue.io/

Up-regulated or higher (50):
ABLIM1, ALDH5A1, ANPEP, APOE, BID, C1orf115, C3, CCL2, CCL20, CCL8, CHGB, CXCL1, CXCL2, CXCL3, CXCL5, CXCL6, CXCL8, DHCR7, FZD7, HLA-B, HLA-C, HLA-G, ICAM1, IL6, IQGAP1,
IRS2, KLHL24, LMO3, MAN1A1, MAP7, MMP1, MMP7, MT1F, NFKBIA, PEX11A, PLAU, PROM1, PTGDS, RASSF2, SLC16A3, SNAP25, SOD2, STMN2, SYT1, THBS1, TNFAIP3, TNFSF10, TRIM2, VCAN, XIST

Down-regulated or lower (24):
- ADRB2 (adrenoceptor beta 2)
- ASPN (asporin)
- CREB1 (cAMP responsive element binding protein 1)
- CYP4B1 (cytochrome P450 family 4 subfamily B member 1)
- DDX3Y (DEAD-box helicase 3 Y-linked)
- EIF1AY (eukaryotic translation initiation factor 1A Y-linked)
- FGFR3 (fibroblast growth factor receptor 3)
- FST (follistatin)
- GATM (glycine amidinotransferase)
- ID1 (inhibitor of DNA binding 1)
- IGHM (immunoglobulin heavy constant mu)
- IGKV1-5 (immunoglobulin kappa variable 1-5)
- JCHAIN (joining chain of multimeric IgA and IgM)
- LRRC17 (leucine rich repeat containing 17)
- MARCKSL1 (MARCKS like 1)
- MEIS2 (Meis homeobox 2)
- NMU (neuromedin U)
- PLPP1 (phospholipid phosphatase 1)
- SLIT2 (slit guidance ligand 2)
- SNAI2 (snail family transcriptional repressor 2)
- SPP1 (secreted phosphoprotein 1)
- TGFB3 (transforming growth factor beta 3)
- TMSB15A (thymosin beta 15A)
- ZNF423 (zinc finger protein 423)

Gene set: LJP005 HS578T 24H-nilotinib-10
